Organism: Homo sapiens
Source: Harmonizome dataset CMAP Signatures of Differentially Expressed Genes for Small Molecules
Set type: small molecule perturbation
Association: gene-small molecule associations by differential expression of gene following small molecule perturbation
Measurement: gene expression by microarray

Increased expression (98):
- ADAM22 (ADAM metallopeptidase domain 22)
- ADAP1 (ArfGAP with dual PH domains 1)
- APOL2 (apolipoprotein L2)
- ATP9A (ATPase phospholipid transporting 9A)
- BNIP3L (BCL2 interacting protein 3 like)
- BORCS6 (BLOC-1 related complex subunit 6)
- C14orf93 (chromosome 14 open reading frame 93)
- CALHM2 (calcium homeostasis modulator family member 2)
- CCDC28A (coiled-coil domain containing 28A)
- CCNG2 (cyclin G2)
- CCP110 (centriolar coiled-coil protein 110)
- CIRSR (corepressor of RBPJ and splicing regulator)
- CNGB3 (cyclic nucleotide gated channel subunit beta 3)
- COQ8A (coenzyme Q8A)
- CYLC1 (cylicin 1)
- DELE1 (DAP3 binding cell death enhancer 1)
- DIXDC1 (DIX domain containing 1)
- DSTYK (dual serine/threonine and tyrosine protein kinase)
- EFNB3 (ephrin B3)
- EHMT1 (euchromatic histone lysine methyltransferase 1)
- ERMAP (erythroblast membrane associated protein (Scianna blood group))
- FLJ11292
- FRMD4A (FERM domain containing 4A)
- GLIPR1 (GLI pathogenesis related 1)
- GM2A (ganglioside GM2 activator)
- GPC4 (glypican 4)
- GPR37 (G protein-coupled receptor 37)
- GPR87 (G protein-coupled receptor 87)
- GRB7 (growth factor receptor bound protein 7)
- HBP1 (HMG-box transcription factor 1)
- HBS1L (HBS1 like translational GTPase)
- ING4 (inhibitor of growth family member 4)
- INO80D (INO80 complex subunit D)
- KAZALD1 (Kazal type serine peptidase inhibitor domain 1)
- KLF2 (KLF transcription factor 2)
- KLHL24 (kelch like family member 24)
- LOC644450
- LRRFIP1 (LRR binding FLII interacting protein 1)
- LYRM9 (LYR motif containing 9)
- LZTFL1 (leucine zipper transcription factor like 1)
- LZTR1 (leucine zipper like post translational regulator 1)
- MAPK8 (mitogen-activated protein kinase 8)
- METTL5 (methyltransferase 5, N6-adenosine)
- MINDY1 (MINDY lysine 48 deubiquitinase 1)
- MINDY2 (MINDY lysine 48 deubiquitinase 2)
- MTAP (methylthioadenosine phosphorylase)
- MXD3 (MAX dimerization protein 3)
- MXD4 (MAX dimerization protein 4)
- MZF1 (myeloid zinc finger 1)
- NEAT1 (nuclear paraspeckle assembly transcript 1)
- NFKBIB (NFKB inhibitor beta)
- NOP14-AS1 (NOP14 antisense RNA 1)
- NOS1AP (nitric oxide synthase 1 adaptor protein)
- NRP1 (neuropilin 1)
- PATJ (PATJ crumbs cell polarity complex component)
- PBXIP1 (PBX homeobox interacting protein 1)
- PCNX1 (pecanex 1)
- PDE4DIP (phosphodiesterase 4D interacting protein)
- PGAP3 (post-GPI attachment to proteins phospholipase 3)
- PLEKHA6 (pleckstrin homology domain containing A6)
- PLK4 (polo like kinase 4)
- PMS2P2 (PMS1 homolog 2, mismatch repair system component pseudogene 2)
- POLL (DNA polymerase lambda)
- PPFIA3 (PPFI scaffold protein A3)
- PPT2 (palmitoyl-protein thioesterase 2)
- PRLR (prolactin receptor)
- PVT1 (Pvt1 oncogene)
- RAB36 (RAB36, member RAS oncogene family)
- RAD51B (RAD51 paralog B)
- RALGDS (ral guanine nucleotide dissociation stimulator)
- REPS2 (RALBP1 associated Eps domain containing 2)
- RPS6KA5 (ribosomal protein S6 kinase A5)
- SERPINA5 (serpin family A member 5)
- SESN1 (sestrin 1)
- SFTPB (surfactant protein B)
- SIRT5 (sirtuin 5)
- SLC15A2 (solute carrier family 15 member 2)
- SPSB3 (splA/ryanodine receptor domain and SOCS box containing 3)
- SSPN (sarcospan)
- ST3GAL5 (ST3 beta-galactoside alpha-2,3-sialyltransferase 5)
- STK11 (serine/threonine kinase 11)
- TDRD3 (tudor domain containing 3)
- TMC6 (transmembrane channel like 6)
- TMEM8B (transmembrane protein 8B)
- TOM1 (target of myb1 membrane trafficking protein)
- TRAPPC13 (trafficking protein particle complex subunit 13)
- TRDMT1 (tRNA aspartic acid methyltransferase 1)
- TREX1 (three prime repair exonuclease 1)
- TRIM21 (tripartite motif containing 21)
- TTC28 (tetratricopeptide repeat domain 28)
- TXNIP (thioredoxin interacting protein)
- USP34 (ubiquitin specific peptidase 34)
- WDR19 (WD repeat domain 19)
- ZFP36L2 (ZFP36 like 2 zinc finger CCCH-type)
- ZNF10 (zinc finger protein 10)
- ZNF350 (zinc finger protein 350)
- ZNF747 (zinc finger protein 747)
- ZNF862 (zinc finger protein 862)

Decreased expression (97):
ACTN4 ADM AEN AFAP1 AIRIM ARHGAP45 ASB6 BCL7B C12orf43 CADPS2 CASP3 CCDC86 CDR2 CEBPA CEMIP2 CHAC1 CHMP7 CLCN2 CRY1 CRYBG3 DDIT4 DDX10 DEAF1 DENND1B DYNC2H1
EAF2 EFHD2 EPHA2 FABP5 FHOD1 FOSL1 FSD1 GALK1 GDAP2 GFOD1 GIT1 GPATCH3 GRWD1 GUCY1B2 IFRD1 IL4R IP6K1 KLHL2 KMT5A LRIF1 LYPLA2P1 MAD1L1 MAP1S MDM4 METTL1
MIR22HG MRPL44 MT1HL1 MUM1 PANK4 PARG PDLIM2 PER3 PGP PGPEP1 PLA2G10 PPM1E PUM3 RAI14 RASSF1 RHBDF2 RNF25 RPH3AL SH2D4A SLC20A2 SLC25A32 SLC27A6 SLC39A14 SLCO4A1 SPIDR
STXBP1 SULT2B1 SURF2 SYBU SYT17 TANC2 TESK1 TIMM22 TIMM50 TMEM120B TMEM38B TRAPPC14 TRMT13 TRMT2A TTC33 UNC119 USP36 UTP20 XRCC3 ZNF365 ZNF623 ZNF787

Gene set: sirolimus-1001
